Organism: Homo sapiens
Source: Harmonizome dataset Tahoe Therapeutics Tahoe 100M Perturbation Atlas
Set type: drug perturbation
Association: gene-drug perturbation associations by differential expression of gene following drug perturbation
Measurement: gene expression by RNA-seq

Increased expression (100):
FN1, HNRNPA2B1, EEF2, MYH9, SOD2, TIMP3, CEMIP, CD109, FLNA, RACK1, FTH1, KCNMA1, KLF7, PGK1, YBX1, PSD3, SLC6A6, PPP1R15A, ITPR1, TMEM178B, HSP90AB1, COL7A1, PLEC, GNPDA1, KIRREL1,
RAD23B, FKBP1A, IGFBP3, TPM3, SPTBN1, SH3RF3, COL4A2, HILPDA, HUWE1, TUBB, GRB10, DYNC1H1, CEP250, MEF2A, FAM13A, CALR, FMNL2, PER1, COL5A1, HNRNPU, STT3A, INHBA, ZFC3H1, SLC2A1, ZNF148,
RPS4X, NUP58, AP2M1, GYS1, SF3B1, HAPSTR1, PABPN1, MIDEAS, IGFN1, CALD1, PGM3, MSI2, LOC112694756, ATP6AP2, PFKFB4, TMEM39A, GPRC5A, MMAB, NPTN, RANBP2, ARHGAP12, ACTN1, NIBAN2, SPOCK1, RLIM,
PDE10A, ITCH, RBPJ, RAB18, RPL3, COL6A2, DDX3X, GARS1, SERF2, ANP32A, BHLHE40, ZMIZ1, PAPSS2, PRC1, VIM, EML5, NUMA1, SYNCRIP, EPAS1, DENND5A, KDM5B, DYRK1A, SDHA, MMP2, SFPQ

Decreased expression (100):
GAPDH, MT2A, STC1, HLA-B, HSP90B1, FTL, SPARC, STAT1, PTMA, ASPH, CDCP1, RPS6, GBE1, B2M, IFI6, CD44, GOLGA4, HSPA5, PKM, TMSB10, USP34, ATP2B1, IER3, WWTR1, HSP90AA1,
H1-0, DCBLD2, MAGI2, ACTR2, SETD5, SERPINE1, SP100, TPT1, SEPTIN7, ZBTB38, CTNNB1, ENO1, RPL28, RPLP1, EIF1, NKTR, ANLN, IFI16, MBNL1, RPS19, HIVEP2, RPS13, RPS27A, DSCAM, GOLGB1,
RPL31, TFPI2, PNRC1, ABL2, RPS25, ANXA2, RPS5, RAB1A, KMT2E, PLOD2, RAD21, CTSB, RPL38, S100A10, RPS24, MAP3K2, RPL37A, NRIP1, RPS3, ICAM1, SVIL, WSB1, TIMP1, RPS21, DST,
PLAUR, ZSWIM6, KDM3A, CDK13, ZBTB20, RPL32, MAP4K3, ANKRD12, STAU1, RPS17, RAB5A, EXOC6B, RYBP, DARS1, NT5E, IL1B, RABGEF1, IQCJ-SCHIP1, CST3, RPL9, LDHA, HP1BP3, DOCK5, RDX, RUNX1

Set: Levobupivacaine (hydrochloride)_RPMI-7951
Levobupivacaine (hydrochloride) perturbation in RPMI-7951 cell line (Tahoe Therapeutics)
